# Aklomide

Organism: Homo sapiens
Source: Enrichr library LINCS L1000 Chem Pert Consensus Sigs
Set type: genes differentially expressed after treatment with a drug or compound
Resource: https://maayanlab.cloud/sigcom-lincs/#/Download

Up-regulated or higher (242):
IL20RA, EFHD2, PSMA4, PPP1R14B, CDS1, RFTN1, RNF128, NMU, GREM1, NXN, PGK1, TBL1X, NOL3, PTPRK, NPY, PDK4, PKM, SERPINB5, TMEM158, LPAR1, DUSP4, GOLGA8A, ATP8B1, S100A2, FAT1,
PPARD, CEMIP, PPP1R3C, NIPSNAP2, SCO2, ODAM, CDKN2A, STEAP1, CRIP1, PHLDA1, GOLT1B, SMS, SLC39A14, MMP7, DDX42, CABIN1, TIMM9, KCNJ16, DNAJA3, TMC5, LTF, KLK2, SH3TC1, PGGHG, TCIM,
FBXW12, CDCP1, CTSH, KRT8, ASPN, ETNK1, PLN, GSTT1, MRPL40, MSMB, LIMS1, PFKP, CPVL, TAGLN, CHN2, SMURF2, STK39, MICAL2, MRPL15, SLC35F2, PANK2, IKBKE, EXOSC4, COA3, TM4SF1,
FHL2, LAMA5, ARNT2, SLIRP, GCAT, IPO13, ZBTB20, ZDHHC4, GPRC5B, TSPAN8, TMEM106B, CBX3, PIN4, POLE2, ACOT9, SLC44A4, CD9, GSTP1, MAP4K3, CDKN2C, DHRS2, AKR1B1, ADM, LRRC17, LGALS3,
RRP7A, NOX4, PDGFRL, SORBS3, BHLHE41, FLNB, EXT1, LIMCH1, GLS, KBTBD11, ABCB7, DNAJC10, SLC38A6, GLB1L2, MCM5, COL11A1, RAMP1, PAN2, KRT7, ARHGEF10, SPINK1, ICAM2, TOX3, COL4A3, GGA2,
SLC4A4, SFN, ZNF721, CCNB1IP1, ITGA3, GPRC5A, GNG10, ABCC3, NBEA, IRAK1, PUS7, PARP12, CLGN, MAGI2, SNX13, EIF1AX, DMAC2L, DNMT1, SOBP, GRIA2, ESRRG, SC5D, RNFT2, FERMT1, CCN3,
UPP1, KLHL23, CPB1, SULT1C2, OAT, NOTCH2NLA, OLFM4, SRRD, HOPX, LDLRAD4, NSMAF, ITGB1BP1, CAPG, VEGFA, FAM162A, ARG2, NETO2, ABHD2, HMGCS1, SLC14A1, RAI14, HMGA1, ELK3, PDLIM3, CREB5,
FOXD1, INHBA, TPM2, RPL36AL, SAMD4A, CSTA, PRPF4, PRMT3, NPIPB3, FIS1, TCEAL1, ACSF2, ZNF160, MXRA8, ARHGAP29, GALNT6, SPOCK1, PRR11, PPARGC1A, PMM2, NDUFA6, MGST2, ANKRD49, CIB1, EGLN3,
PMEPA1, GSTT2, RGS4, PHKA1, ARPP19, COMP, MZT2A, FXYD2, GSAP, DIO2, ALOX5, PRPS2, GNPTAB, ADO, CSGALNACT1, SNRPD3, HIF1A, AKT3, KLK3, MMP11, SYNJ2BP, GGT1, AMIGO2, MCM6, TNFAIP2,
MYO5C, COCH, NUP43, F12, SNRPA1, EBNA1BP2, SSPN, AGPAT5, ENOPH1, SGCE, NME4, HAPLN1, RIN2, TMPRSS2, LYPLA1, GSDME, LY75

Down-regulated or lower (248):
PSAT1, CLCN3, ZNF394, KLRK1, SEC14L1, CES1, IRS2, A2M, APOC3, FAM107A, TFF1, APOA1, CCNA1, PTCH1, PLD3, SYT1, RSRC2, TMT1A, CA2, SLC38A2, ASS1, IL6ST, FMO2, TNC, MS4A3,
GMFG, TF, S100A9, ERCC5, NFYA, STAT3, DNAJB9, NFE2L2, DDIT4, STXBP1, JCHAIN, SELL, UBXN7, LAPTM5, ID1, PDIA3, STAP1, FOLR1, SPAG6, AHSG, RANBP9, PROS1, ASCC3, FEZ1, CXCL9,
FOXO1, TXNL4B, CAV1, NEU1, S100A8, EGFL6, CD69, SLAMF7, PRKACA, CX3CR1, RBP4, EPHX1, ATP2B4, MMP10, HSPB8, VSNL1, SPRY2, TMEM176B, GNAI3, GTF2B, TSC22D1, ACKR3, HIPK1, PSMD5, OLFML3,
MEST, TPBG, EIF1B, TENT5A, TXNIP, TTF1, SPRR3, DLK1, PTGS1, CITED2, ARG1, KLF5, TCN1, YKT6, SELENOP, B3GNT2, AQP1, DSG3, ITM2A, YES1, GZMB, PPP1R10, KIAA0513, MGLL, AKR1C2,
CLEC2B, ITIH2, RGCC, PDZK1, GPX3, APOB, ATG3, TDO2, PIP4K2A, RTN2, SERINC1, ZBTB5, WIPI1, TTR, KRT13, ELF1, CPA3, WASF2, BPI, FOSB, DUSP11, HSPA5, ADH1B, JAK1, SLC39A8,
FGB, STK10, TFPI, BAG3, SERPINI1, KIFAP3, PGRMC1, HBD, PAFAH1B1, DSC2, DEFA4, ALB, RTN3, PRKCB, RDX, SERPINB2, AREG, SPON1, MXD1, SFTPD, FAM53C, FGA, PRKAR2B, BTG1, HSPA1A,
TFG, SNRK, ELAVL1, C4BPA, SELENBP1, PSAP, FGF9, LGMN, PER1, KLHDC10, B4GAT1, FUT1, TOB2, SEMA4C, NMT1, YIPF5, SERPINA6, CLU, PTGER4, STOM, DERL1, DNASE2, AKR1C1, RPF1, CAVIN2,
NET1, NELL2, ZFP36, HSP90AB1, GAB2, PEG3, TSC22D2, YBX3, NES, TFAP2A, CHAC1, MOAP1, SERPIND1, GSTA1, MAL, GNS, ERBB3, BHMT2, TERF2IP, WDR47, SFTPC, GANAB, PLTP, AGT, SIAH2,
SLPI, NTS, FRAT1, HERPUD1, POU2AF1, SET, KDM2A, NID1, ECD, ADD3, FGG, ATP1A1, TNFRSF17, ARHGEF2, SOCS2, ZC3H13, FTH1, GBP2, HP, MFAP2, ITPKB, SLC35E2B, ANKS1A, KLF4, ORM1,
IL33R, CSDE1, SERPING1, ARHGAP19, CFI, ELL2, CD200, OLFM1, UBE2S, APOH, SPTBN1, HLA-B, SOX17, CP, SLC1A4, IGFBP2, PJA2, OSBP, CCND3, FABP4, SCGB2A1, CD48, VWF
